Organism: Homo sapiens
Source: Harmonizome dataset Tahoe Therapeutics Tahoe 100M Perturbation Atlas
Set type: drug perturbation
Association: gene-drug perturbation associations by differential expression of gene following drug perturbation
Measurement: gene expression by RNA-seq

Increased expression (100):
LMO7, AHNAK, KRT8, MYH9, EXT1, AFF1, HSP90B1, KRT18, PLEC, SPTBN1, FAT1, EMP1, EXPH5, SMAD3, HYOU1, LOC112694756, MBNL2, TRAPPC9, PPP1R15A, IGF2BP2, PDIA4, NUMA1, RPL3, ABTB2, RPS3,
ESYT2, JMJD1C, HNRNPA2B1, PITPNC1, RPL4, PELI1, ATF3, ARHGAP42, MYO5B, NCOR2, NEBL, HSPA5, PLA2R1, SFTPA2, HNRNPH1, AKAP13, EEF1G, HSPA8, EZR, ATP2B1, CTNND1, EEPD1, TNIP1, RPL13A, RFX2,
GOLGB1, ADARB1, SEPTIN9, CSNK1A1, CTTN, RPS12, SHROOM3, PARD3B, CALR, H1-4, SUN1, ASAP2, RPS15A, IMMP2L, FNDC3B, TMEM65, APP, CTBP2, TGFBR2, TM4SF1, CPNE1, ZC3HAV1, SPATS2L, ARHGAP21, NONO,
SORL1, PTPRF, EEF1A1, CNOT12, UBR4, RPL19, AFDN, LMNA, ANXA1, YWHAE, ATXN1, DSPP, H1-0, DYNC1H1, CALM2, DNMBP, SLC12A2, FOXP1, PARP4, NCKAP1, AKAP12, ITPRID2, PPFIBP1, PCSK5, RPL37A

Decreased expression (100):
- FTH1 (ferritin heavy chain 1)
- PABPC1 (poly(A) binding protein cytoplasmic 1)
- EGR1 (early growth response 1)
- CD55 (CD55 molecule (Cromer blood group))
- GCNT3 (glucosaminyl (N-acetyl) transferase 3, mucin type)
- GPRC5A (G protein-coupled receptor class C group 5 member A)
- VCL (vinculin)
- LYZ (lysozyme)
- TXNRD1 (thioredoxin reductase 1)
- ANXA2 (annexin A2)
- RAB7A (RAB7A, member RAS oncogene family)
- FTL (ferritin light chain)
- SLC45A4 (solute carrier family 45 member 4)
- EPS8 (EGFR pathway substrate 8, signaling adaptor)
- FRY (FRY microtubule binding protein)
- LOC102724023 (glutamine amidotransferase class 1 domain containing 3B)
- HMGA1 (high mobility group AT-hook 1)
- RPL35A (ribosomal protein L35a)
- S100A6 (S100 calcium binding protein A6)
- MUC5AC (mucin 5AC, oligomeric mucus/gel-forming)
- SCD (stearoyl-CoA desaturase)
- HMGCS1 (3-hydroxy-3-methylglutaryl-CoA synthase 1)
- GMDS (GDP-mannose 4,6-dehydratase)
- WASF2 (WASP family member 2)
- GARS1 (glycyl-tRNA synthetase 1)
- POTEF (POTE ankyrin domain family member F)
- HSPD1 (heat shock protein family D (Hsp60) member 1)
- FOS (Fos proto-oncogene, AP-1 transcription factor subunit)
- INTS6 (integrator complex subunit 6)
- LIMA1 (LIM domain and actin binding 1)
- GOLGA4 (golgin A4)
- NDRG1 (N-myc downstream regulated 1)
- CCSER1 (coiled-coil serine rich protein 1)
- ARHGAP29 (Rho GTPase activating protein 29)
- MMP7 (matrix metallopeptidase 7)
- ATP1B1 (ATPase Na+/K+ transporting subunit beta 1)
- RPS6 (ribosomal protein S6)
- RPL27A (ribosomal protein L27a)
- FOSL1 (FOS like 1, AP-1 transcription factor subunit)
- DIAPH2 (diaphanous related formin 2)
- SLC7A11 (solute carrier family 7 member 11)
- DGKH (diacylglycerol kinase eta)
- RPLP0 (ribosomal protein lateral stalk subunit P0)
- TAX1BP1 (Tax1 binding protein 1)
- ACTN4 (actinin alpha 4)
- MYH14 (myosin heavy chain 14)
- TJP1 (tight junction protein 1)
- TRPS1 (transcriptional repressor GATA binding 1)
- PDIA3 (protein disulfide isomerase family A member 3)
- N4BP2L2 (NEDD4 binding protein 2 like 2)
- TNFRSF21 (TNF receptor superfamily member 21)
- LDHA (lactate dehydrogenase A)
- PDE4D (phosphodiesterase 4D)
- HKDC1 (hexokinase domain containing 1)
- JUN (Jun proto-oncogene, AP-1 transcription factor subunit)
- ZFP36 (ZFP36 zinc finger CCCH-type)
- CAMK2D (calcium/calmodulin dependent protein kinase II delta)
- EIF2S2 (eukaryotic translation initiation factor 2 subunit beta)
- MUC13 (mucin 13, cell surface associated)
- CTNNA1 (catenin alpha 1)
- SERPINA1 (serpin family A member 1)
- ERO1A (endoplasmic reticulum oxidoreductase 1 alpha)
- RPS19 (ribosomal protein S19)
- PTMA (prothymosin alpha)
- SOX4 (SRY-box transcription factor 4)
- RBCK1 (RANBP2-type and C3HC4-type zinc finger containing 1)
- LGALS4 (galectin 4)
- RPL23 (ribosomal protein L23)
- IARS1 (isoleucyl-tRNA synthetase 1)
- GNPDA1 (glucosamine-6-phosphate deaminase 1)
- BTG1 (BTG anti-proliferation factor 1)
- GNAS (GNAS complex locus)
- SLC6A8 (solute carrier family 6 member 8)
- EIF1 (eukaryotic translation initiation factor 1)
- TM4SF4 (transmembrane 4 L six family member 4)
- MAGT1 (magnesium transporter 1)
- ANKRD12 (ankyrin repeat domain 12)
- AGR2 (anterior gradient 2, protein disulphide isomerase family member)
- DSTN (destrin, actin depolymerizing factor)
- SQSTM1 (sequestosome 1)
- ZSWIM6 (zinc finger SWIM-type containing 6)
- SPINT2 (serine peptidase inhibitor, Kunitz type 2)
- SLC2A1 (solute carrier family 2 member 1)
- RTN3 (reticulon 3)
- PLAUR (plasminogen activator, urokinase receptor)
- RPS25 (ribosomal protein S25)
- ERRFI1 (ERBB receptor feedback inhibitor 1)
- PTPN12 (protein tyrosine phosphatase non-receptor type 12)
- ZNF609 (zinc finger protein 609)
- RPL21 (ribosomal protein L21)
- TRAM1 (translocation associated membrane protein 1)
- CLDN4 (claudin 4)
- JUP (junction plakoglobin)
- PATJ (PATJ crumbs cell polarity complex component)
- SQLE (squalene epoxidase)
- RBPJ (recombination signal binding protein for immunoglobulin kappa J region)
- RBM47 (RNA binding motif protein 47)
- ANXA3 (annexin A3)
- RSF1 (remodeling and spacing factor 1)
- RPL39 (ribosomal protein L39)

Gene list: Minodronic acid_HT-29
Minodronic acid perturbation in HT-29 cell line (Tahoe Therapeutics)
